BRD-K53417444_OTSSP167_HEPG2_24_h_3.33_um
Homo sapiens, Harmonizome dataset LINCS L1000 CMAP Signatures of Differentially Expressed Genes for Small Molecules

Set type: small molecule perturbation
Association: gene-small molecule associations by differential expression of gene following small molecule perturbation
Measurement: gene expression by L1000 assay

Increased expression (118):
CREG1, ASPN, TKTL1, PECAM1, ENO1, FCGR3B, GOLGA8A, SULF1, TOMM34, SRGN, AQP9, PTN, CDC42, CLDN10, PTPRD, IFITM1, CCL5, QPCT, ZBTB38, CUTA, PCCB, POSTN, GALNT12, HLA-DMA, CP,
HLA-B, EIF2S3, SF1, ELF1, HLA-DPB1, CHI3L1, 1060P11.3, MT1HL1, MFAP3L, GUCY1A1, TSPAN3, IFI6, TDO2, RABGAP1L, PSMB9, HTATIP2, CTSW, GUSB, SCPEP1, CTSD, TMC5, TXNIP, PLBD1, P4HTM, SNHG32,
HLA-E, MYLK, GATA3, LAMP3, GPR183, MAN2B1, LITAF, SOX9, PPT1, CD302, HLA-F, MAN2B2, CLU, NQO2, SRRM2, NUP210, LY75, GRN, AMFR, PROS1, ADD3, MT1F, APOE, IFI44, XAF1,
FOLR1, PFKL, APOBEC3G, NIBAN1, CTSS, HLA-G, PDLIM5, SDC2, CD8A, TFAP2B, VIM, NUCB1, SPEN, G0S2, LDOC1, TTC3, MSN, PTPRC, HLA-C, NRGN, IFI30, PSAP, EPHB2, PDCD4, CTSL,
ALDH1A2, SPP1, FBP1, OS9, MT1H, MT1E, DST, DDOST, COL3A1, BBLN, ABCC4, PIK3R1, CPQ, ISYNA1, RAB40B, GUCY1B1, MT2A, PLS3

Decreased expression (83):
TPSB2 SEC24B PNP ANK2 SIK1 DHRS2 SOX4 HMOX1 TYMS MAP4K4 HEATR1 ADGRG2 RHOBTB3 TFF1 BEX1 NSG1 IGFBP4 XBP1 TPSAB1 G3BP2 PTPN12 ID2 RASSF2 CPA3 RAB22A
FXYD3 CEMIP2 PPP3CA INPP4B GLRX MKNK2 PCNA LOXL1 PLP1 BLVRA CD24 MIR22HG IGHM NPEPL1 CHORDC1 LDLR CEBPA TGFBR2 DPYSL2 EIF1AY NRIP1 CCNA2 MALL IPO7 LTF
RAE1 IGKV1-5 SPRR1B HMGCS1 CCNB2 PTPRE RAP1GDS1 SLC1A1 CDC20 MREG KRT19 TUBB3 CLTC TSPAN13 CA12 CCND2 KLK11 SPRR1A AK1 GTPBP4 IDI1 MB TUBB4B PFKFB3 S100P
CA2 HOPX ATP1B1 ACTA1 MSMB ADH5 TXLNA HSPA8
